Organism: Homo sapiens
Source: Enrichr library LINCS L1000 Chem Pert
Set type: genes differentially expressed after treatment with a drug or compound
Resource: https://clue.io/

Up-regulated or higher (44):
ALOX5AP, ZNF783, MISP, BTBD2, ETF1, ASPN, CTF1, CCNB2, ZNF79, BMP3, RNF34, ZSCAN16, AP1S1, PPP1CA, IFT122, ADH5, PHKA1, ZNHIT2, IL16, ATP1B1, ATP2B3, TBC1D1, MPZL1, ZNHIT6, DYRK1B,
PCNA, ACBD3, ZYX, CTSE, INVS, KDM4C, CILP, ITPR1, NRF1, ZSCAN12, FOXM1, TAFAZZIN, COPZ1, ADRA2A, ZNF787, PPIC, ZNHIT3, HSPG2, TRIM13

Down-regulated or lower (51):
- ACOX1 (acyl-CoA oxidase 1)
- ADAMTS7 (ADAM metallopeptidase with thrombospondin type 1 motif 7)
- APOE (apolipoprotein E)
- ARHGAP35 (Rho GTPase activating protein 35)
- ASIC2 (acid sensing ion channel subunit 2)
- ATF4 (activating transcription factor 4)
- ATN1 (atrophin 1)
- ATP2A3 (ATPase sarcoplasmic/endoplasmic reticulum Ca2+ transporting 3)
- ATXN7L1 (ataxin 7 like 1)
- BAHD1 (bromo adjacent homology domain containing 1)
- CALU (calumenin)
- CAPRIN2 (caprin family member 2)
- CBLB (Cbl proto-oncogene B)
- CCL5 (C-C motif chemokine ligand 5)
- CD58 (CD58 molecule)
- CDK13 (cyclin dependent kinase 13)
- CEP135 (centrosomal protein 135)
- CEP164 (centrosomal protein 164)
- CEP72 (centrosomal protein 72)
- CETN3 (centrin 3)
- CLEC16A (C-type lectin domain containing 16A)
- CNGB1 (cyclic nucleotide gated channel subunit beta 1)
- CRNN (cornulin)
- CYB5B (cytochrome b5 type B)
- CYP2A6 (cytochrome P450 family 2 subfamily A member 6)
- DDX19A (DEAD-box helicase 19A)
- DDX52 (DExD-box helicase 52)
- DHRS12 (dehydrogenase/reductase 12)
- DMAC2 (distal membrane arm assembly component 2)
- DNAL4 (dynein axonemal light chain 4)
- EHMT1 (euchromatic histone lysine methyltransferase 1)
- EIF2D (eukaryotic translation initiation factor 2D)
- EML3 (EMAP like 3)
- EPB41L1 (erythrocyte membrane protein band 4.1 like 1)
- FNDC4 (fibronectin type III domain containing 4)
- GAR1 (GAR1 ribonucleoprotein)
- GAS2 (growth arrest specific 2)
- GNAI3 (G protein subunit alpha i3)
- HLA-DQB1 (major histocompatibility complex, class II, DQ beta 1)
- HUS1 (HUS1 checkpoint clamp component)
- KLF3-AS1 (KLF3 antisense RNA 1)
- LYRM1 (LYR motif containing 1)
- NNT (nicotinamide nucleotide transhydrogenase)
- PLXNA1 (plexin A1)
- PPP1R17 (protein phosphatase 1 regulatory subunit 17)
- PRKCQ (protein kinase C theta)
- RECK (reversion inducing cysteine rich protein with kazal motifs)
- SIKE1 (suppressor of IKBKE 1)
- SMG7-AS1 (SMG7 antisense RNA 1)
- TP53BP1 (tumor protein p53 binding protein 1)
- ZNF813 (zinc finger protein 813)

Set: CPC003 HA1E 24H-diflorasone diacetate-10.0
